4-hydroxyphenazone-1497
Homo sapiens, Harmonizome dataset CMAP Signatures of Differentially Expressed Genes for Small Molecules

Set type: small molecule perturbation
Association: gene-small molecule associations by differential expression of gene following small molecule perturbation
Measurement: gene expression by microarray

Increased expression (99):
AAGAB ABCA2 ACSL5 ACTN2 AGMAT AHSG ALS2CL APLP1 ARL2BP ATP12A ATRX BICD1 C1QTNF3 C5AR2 CASP2 CCPG1 CD44 CDC25C CDKN1C CDKN2D CLDN11 CORO7 CUL9 CYP26B1 CYTH1
DCAF13 DCLK1 DOCK6 ENGASE ERCC2 EXO5 FAM174B FAM76A FGFBP1 GADD45G GGA1 GOSR2 GPRIN2 H2AC16 HAP1 HLCS HMOX1 HOXC10 IFFO1 IKZF1 KCNH2 KLF9 KRT17 KRT6B LCOR
LGALS3BP LRP6 LTBP4 MACF1 MAP3K1 METTL2B MMP16 MXD4 MYOF MYOZ3 NAIP NALF1 NFAT5 NFKBIL1 NGLY1 NPIPB3 NR3C1 NRP2 NT5M OGFR OVGP1 PARP16 PDGFD PPP4R3A PRKDC
RAB3A RFXAP RGS14 RTEL1 SCAI SCN10A SERPINE2 SGCG SLC15A2 SLC25A37 SMARCA2 SRPX SRRT STK4 TMEFF1 TMEM259 TNFRSF10C TRAK1 TWF2 UGT2B15 USP34 VPS13D ZMIZ2 ZNF451

Decreased expression (93):
- GNG7 (G protein subunit gamma 7)
- PIK3R2 (phosphoinositide-3-kinase regulatory subunit 2)
- TRIM66 (tripartite motif containing 66)
- RNPEPL1 (arginyl aminopeptidase like 1)
- OLFML2A (olfactomedin like 2A)
- RGS17 (regulator of G protein signaling 17)
- AMOTL2 (angiomotin like 2)
- VEGFC (vascular endothelial growth factor C)
- HOOK1 (hook microtubule tethering protein 1)
- SOX3 (SRY-box transcription factor 3)
- VEGFB (vascular endothelial growth factor B)
- GPR87 (G protein-coupled receptor 87)
- FLRT3 (fibronectin leucine rich transmembrane protein 3)
- ZNF423 (zinc finger protein 423)
- TM7SF3 (transmembrane 7 superfamily member 3)
- DTX2P1-UPK3BP1-PMS2P11 (DTX2P1-UPK3BP1-PMS2P11 readthrough, transcribed pseudogene)
- ACTR3B (actin related protein 3B)
- FBXO31 (F-box protein 31)
- GABPA (GA binding protein transcription factor subunit alpha)
- GNAZ (G protein subunit alpha z)
- ZNF767P (zinc finger family member 767, pseudogene)
- FOXC1 (forkhead box C1)
- ADCY6 (adenylate cyclase 6)
- MUM1
- SLC6A14 (solute carrier family 6 member 14)
- SEMA4A (semaphorin 4A)
- MOGS (mannosyl-oligosaccharide glucosidase)
- ITPKB (inositol-trisphosphate 3-kinase B)
- BTBD7 (BTB domain containing 7)
- CCT6B (chaperonin containing TCP1 subunit 6B)
- JMJD4 (jumonji domain containing 4)
- C9orf40 (chromosome 9 open reading frame 40)
- CSNK2A2 (casein kinase 2 alpha 2)
- ALOX12P2 (arachidonate 12-lipoxygenase pseudogene 2)
- SLC25A40 (solute carrier family 25 member 40)
- GNG4 (G protein subunit gamma 4)
- EDEM1 (ER degradation enhancing alpha-mannosidase like protein 1)
- ZBTB22 (zinc finger and BTB domain containing 22)
- ELOVL4 (ELOVL fatty acid elongase 4)
- GRTP1 (growth hormone regulated TBC protein 1)
- CNGB3 (cyclic nucleotide gated channel subunit beta 3)
- LOC390998
- CAMK1 (calcium/calmodulin dependent protein kinase I)
- FUT1 (fucosyltransferase 1 (H blood group))
- PEX26 (peroxisomal biogenesis factor 26)
- DUSP2 (dual specificity phosphatase 2)
- ZBTB48 (zinc finger and BTB domain containing 48)
- SLC20A2 (solute carrier family 20 member 2)
- ADTRP (androgen dependent TFPI regulating protein)
- MAPK12 (mitogen-activated protein kinase 12)
- ZNF276 (zinc finger protein 276)
- TPTE (transmembrane phosphatase with tensin homology)
- MAGI1 (membrane associated guanylate kinase, WW and PDZ domain containing 1)
- FUZ (fuzzy planar cell polarity protein)
- ZBED1 (zinc finger BED-type containing 1)
- TPST2 (tyrosylprotein sulfotransferase 2)
- TRAF6 (TNF receptor associated factor 6)
- FAM131A (family with sequence similarity 131 member A)
- CEP85 (centrosomal protein 85)
- NKAIN1 (sodium/potassium transporting ATPase interacting 1)
- PLEKHA6 (pleckstrin homology domain containing A6)
- TUBA3D (tubulin alpha 3d)
- WDR25 (WD repeat domain 25)
- KLHL27 (kelch like family member 27)
- ZNF552 (zinc finger protein 552)
- RP2 (RP2 activator of ARL3 GTPase)
- SLC25A23 (solute carrier family 25 member 23)
- RIN2 (Ras and Rab interactor 2)
- ZCWPW1 (zinc finger CW-type and PWWP domain containing 1)
- ATP8B2 (ATPase phospholipid transporting 8B2)
- PCDHA9 (protocadherin alpha 9)
- PRR14L (proline rich 14 like)
- AKAP12 (A-kinase anchoring protein 12)
- PRR4 (proline rich 4)
- NR1H3 (nuclear receptor subfamily 1 group H member 3)
- UFSP2 (UFM1 specific peptidase 2)
- PRRG2 (proline rich and Gla domain 2)
- SLC25A22 (solute carrier family 25 member 22)
- MEFV (MEFV innate immunity regulator, pyrin)
- WDR76 (WD repeat domain 76)
- H2AC13 (H2A clustered histone 13)
- TDRD1 (tudor domain containing 1)
- PER3 (period circadian regulator 3)
- SCMH1 (Scm polycomb group protein homolog 1)
- MANEA (mannosidase endo-alpha)
- KCTD20 (potassium channel tetramerization domain containing 20)
- R3HCC1L (R3H domain and coiled-coil containing 1 like)
- IL22 (interleukin 22)
- LIN7A (lin-7 cell polarity scaffold A)
- ERN1 (endoplasmic reticulum to nucleus signaling 1)
- ACTG2 (actin gamma 2, smooth muscle)
- MYO1D (myosin ID)
- NUP42 (nucleoporin 42)
